Gene set: Master Cofactors Specification Singlefactor Rnaseq GSE159340 1
Species: Homo sapiens
Database: Enrichr library RNAseq Automatic GEO Signatures Human
Study: GSE159340
Set type: genes differentially expressed between conditions of a GEO RNA-seq study

Up-regulated or higher (250):
NRG1, IGDCC4, TP53INP2, SIPA1L2, PEG10, GDI1, TIMP3, ADGRL3, VSTM2A, GSK3B, EFNA5, REEP1, SERPINE1, RHOB, MANEAL, COL12A1, LZTS1, EFNB1, ALCAM, MAGED1, RGS8, XPR1, TMOD2, GNG3, LSAMP,
PIK3R3, HSPA12A, FBN2, TMCC2, CDH6, TMEM35A, KCTD7, BMP1, TCAF1, MAP1LC3B, PTPRO, NUAK2, MARCHF4, UBE2QL1, GNG2, PLCXD2, ATP9A, CYGB, GDF15, CST3, WDFY3, HGSNAT, ARHGEF17, POU3F2, NRCAM,
TBC1D9, EPHA4, COL17A1, CACNB3, CDYL2, ITGA3, SCD5, RNF152, CDH2, FBN1, MYOF, SSH1, HEG1, NKAIN4, NHLH2, PPP1R18, CNTN5, COL1A1, AMOT, TGM2, CD99L2, CYFIP2, PAPPA2, TUBA1A, JUN,
RIMS3, CCDC184, ATAT1, EFNB2, VIM, KIDINS220, SAT1, PIK3R1, FCHSD2, ATP6V0E2, COL2A1, MAPK10, AMOTL1, FLNC, SORBS2, BTG2, PTPRM, LMNA, KIFAP3, IFFO2, LHFPL6, CPE, RAB6B, PLPPR1, CXCR4,
MXRA7, BHLHE40, SIRT2, IGFBP3, STMN2, CADM3, VASH1, BGN, GRIN3A, DOK6, EGFR, MAN2A2, ELAVL4, CDKN1A, CRTAC1, NRN1, PCDH7, EMILIN2, ISL1, CDH10, ST8SIA2, RAB3C, NLRP1, SLITRK1, PAPPA,
SYT4, RTN1, CAPN2, PREX1, IDS, DUSP4, ADGRG1, NAPB, DLC1, FYN, SUSD6, GPR173, SLIT2, GPR161, TSPAN18, PTPRN, DPYSL4, BACE1, B3GALT2, LIMCH1, KLF7, PPP2R5B, LRP12, CDH11, ATP6V0A1,
CTNNA2, FZD1, NTN1, MAPRE3, FAM219B, AFAP1L2, IL11, DCX, TMEFF2, RUFY3, NCALD, COL11A1, CD248, GFRA1, SEMA3C, CRIM1, NEFL, PLXND1, DUSP1, ST8SIA1, ID4, LGI2, MMP2, ADCY6, INKA2,
TAGLN3, IGFBP7, ANXA1, SULF2, ZEB2, PALLD, ZFYVE1, RGMB, ZFP90, SCUBE3, ARHGEF12, PRAF2, SLC1A4, CAMK2N1, SNCG, GAP43, NOVA1, LRRC55, RBMS3, ATL1, INA, ENO2, NTRK2, DPYSL5, APLP1,
LYPD1, PHC2, CORO2B, NDRG4, CTSB, IGFBP5, RGS4, STX12, COL5A2, FBXL2, ENC1, NKD1, PARP6, SPRED2, UBASH3B, FAM13C, MLLT11, TMEM132A, LCOR, PCBP4, ZNF704, TERF2IP, NANOS1, SPSB1, SLC17A6,
CLSTN2, CNR1, ZNF436, TNFAIP1, BASP1, RHOU, SFXN3, WDR47, PNMA2, FN1, MOB3A, CADM1, ONECUT2, NRP1, PDE1C, ABCA1, DCC, DGKA, ELMO1, CHN2, FAM89B, ROBO2, TMEM169, PDE4D, TTC3

Down-regulated or lower (250):
HAPLN3, HLA-DPB2, KAT7, THYN1, RCC2, SLC2A14, FKBP11, ERBB2, HNRNPA1, CDC50B, KCNS3, ESRP1, SEL1L3, HSPD1, LAD1, LRBA, TTC39C, IDO1, PLPP2, MSH2, SMPDL3B, AGPAT2, CD83, FRAT2, SLC43A1,
DPPA4, PLPP3, CLDN7, VSIG10, LRRK1, MEGF10, PGM1, TMEM63A, MTARC1, SLC7A8, B3GNT7, PIF1, RP11-10O17.1, LLGL2, MMP25, HHLA1, RAB25, KDR, GLDC, MCM6, PIM2, ST14, GRTP1, CNMD, PLAAT5,
XRCC5, GRHL2, IQGAP2, MATK, ERBB3, ANKRD27, UGT8, NPM1, SRSF7, ERVMER34-1, TMEM37, RPL39L, SLC38A5, LOXL3, ZNF788P, LSR, CHST9, ALDOC, CA14, PLBD1, IMPDH2, ARHGAP8, VSNL1, TUNAR, ESRP2,
FZD7, CARD11, PHETA2, ARHGEF35, FGFR2, SCNN1A, PYCR1, TCN2, NFE2L3, ZNF398, OSBPL10, CDCA7L, RARG, NMRK2, TRAP1, RBMX, UNG, CDH3, CRYM, PSME1, L1TD1, PRSS8, CHEK2, SHPK, ACY1,
KLHDC7A, C13orf42, TOP1MT, IFITM1, SLC7A3, SEPHS1, SOX2, GAL, CCNE1, PTMA, ERVW-1, WDR12, NANOG, GPRC5B, FGF4, MCM2, ACAA2, EIF4B, PPP1R3B, CDK18, USP44, TRIM65, B3GALT5, EPHX3, MRPL3,
PLEKHG6, EPHA1, FKBP4, RPA3, CGNL1, HLA-DOA, TESMIN, ICA1, NASP, DIAPH2, CERS4, MSH6, FGFBP3, LCK, MAT1A, SORL1, ZFP42, GDPD2, APRT, NUP160, CDH1, CLDN10, NQO2, POLR3G, ARHGEF19,
TJP2, MLF1, CD9, HTR7, FAM111A, VRTN, IGSF1, OTX2, FOXH1, TNNT1, FAM124A, HSPE1, SEH1L, PLAAT3, PSMB8, AASS, POLA1, CBR1, GART, MCM5, DSG2, CGN, ZSCAN10, PALD1, CRIPTO,
PHC1, UGP2, PYCARD, THOC6, TERF1, GALNT12, CBLC, GMDS, RAC3, RARRES2, NODAL, AP1M2, SORD, ZNF649, PIPOX, SLC17A9, CALB1, DUT, FAHD2B, SOCS1, STOM, ALDH1B1, EARS2, POU5F1, CYP2S1,
LEFTY2, CHST4, ANOS1, ECHDC3, FOXA3, ACAP1, SNRPN, STXBP2, MARVELD3, LARGE2, MTHFD1, VIL1, TMEM125, SPINT1, CDCA7, EPCAM, SUCLG2, APELA, TNNI3, MAP7, DNMT3B, B4GALT4, GPR176, PRIM1, FZD5,
CTSH, RBM47, DMKN, ATP2A3, MRPL16, HPDL, SRSF2, HSD17B4, MAD2L2, LYAR, SYT2, IMPA2, LEFTY1, KCTD14, ABHD12B, PODXL, ITPRIPL1, NPM3, SCGB3A2, ZNF589, MT1X, FGFR4, PCSK9, HAS3, GRID2
